BRD-K28296557_Akt inhibitor IV_MCF7_6.0_h_10.0_um
Homo sapiens, Harmonizome dataset LINCS L1000 CMAP Signatures of Differentially Expressed Genes for Small Molecules

Set type: small molecule perturbation
Association: gene-small molecule associations by differential expression of gene following small molecule perturbation
Measurement: gene expression by L1000 assay

Increased expression (88):
DUSP4, JUN, DEPP1, HMOX1, GPM6B, RSRC2, PLPP3, FOSB, DUSP5, IRF1, EGR1, MYC, BHLHE40, SMAD3, SPRY1, LCN2, SNAI2, 1060P11.3, DDIT3, BRD4, ICAM1, IER2, S100P, RND3, KLF5,
HERPUD1, RHOB, CCN1, IER5, CHAC1, LITAF, ATF4, TBX3, GADD45B, TNFAIP2, RARRES1, EFNA1, ARHGEF2, CCNB1IP1, CITED2, CADM1, DUSP1, IGF1R, IFRD1, DNAJB1, SLC3A2, KDM3A, TGIF1, DDIT4, IDO1,
TRIB3, SAT1, TLK2, PLAU, KRT23, NEDD9, HSPA6, AZGP1, S100A14, SPRED2, ADM, TSKU, SFRP1, HCAR3, ZFP36, HILPDA, AKAP8L, SIK1, MT1F, IGL, KLF6, JUNB, NFIL3, HSPA1A, KLK5,
MGLL, FOS, NFKBIA, TSC22D3, MBNL2, ASNS, PPP1R15A, VEGFA, BMP2, ATF3, RAB20, RNF24, BTG1

Decreased expression (51):
TSEN2, RAD23B, CD14, ECI2, PRDX1, CD52, DMAC2L, GET1, ALCAM, USP7, MAT2A, SLC39A8, DCLK1, ATP8A1, ADD3, CDC25A, CX3CR1, WSB2, TSPYL4, SKP2, SESN1, B3GNT1, GLUD1, GNAS, KIF14,
ACTA2, NMU, TBC1D4, ABHD2, CROT, MYH10, BCHE, OXTR, TSPAN3, CCNE2, RCN2, ZC3HAV1, MET, LSM3, SORL1, MAP3K5, PRKCA, PRDX3, PRKACB, ATP9A, RAD51C, SYPL1, IQGAP2, ATF5, PRPF4,
NDUFC2
